Organism: Homo sapiens
Source: Harmonizome dataset Tahoe Therapeutics Tahoe 100M Perturbation Atlas
Set type: drug perturbation
Association: gene-drug perturbation associations by differential expression of gene following drug perturbation
Measurement: gene expression by RNA-seq

Increased expression (100):
- HSP90AA1 (heat shock protein 90 alpha family class A member 1)
- ITGA2 (integrin subunit alpha 2)
- LMO7 (LIM domain 7)
- SAMD4A (sterile alpha motif domain containing 4A)
- HSPA5 (heat shock protein family A (Hsp70) member 5)
- GOLGA4 (golgin A4)
- LAMC2 (laminin subunit gamma 2)
- CEMIP (cell migration inducing hyaluronidase 1)
- GRB10 (growth factor receptor bound protein 10)
- FAM13A (family with sequence similarity 13 member A)
- GPC6 (glypican 6)
- OXR1 (oxidation resistance 1)
- USP3 (ubiquitin specific peptidase 3)
- SMOC1 (SPARC related modular calcium binding 1)
- AGAP1 (ArfGAP with GTPase domain, ankyrin repeat and PH domain 1)
- LIMCH1 (LIM and calponin homology domains 1)
- SUCO (SUN domain containing ossification factor)
- TPR (translocated promoter region, nuclear basket protein)
- YWHAZ (tyrosine 3-monooxygenase/tryptophan 5-monooxygenase activation protein zeta)
- SEMA4B (semaphorin 4B)
- NOS1AP (nitric oxide synthase 1 adaptor protein)
- RPL26 (ribosomal protein L26)
- VGLL3 (vestigial like family member 3)
- RAB11FIP1 (RAB11 family interacting protein 1)
- GPBP1L1 (GC-rich promoter binding protein 1 like 1)
- YTHDC1 (YTH N6-methyladenosine RNA binding protein C1)
- ARHGAP26 (Rho GTPase activating protein 26)
- ARHGAP32 (Rho GTPase activating protein 32)
- TMF1 (TATA element modulatory factor 1)
- MRTFA (myocardin related transcription factor A)
- CAPN2 (calpain 2)
- RBM47 (RNA binding motif protein 47)
- MYH9 (myosin heavy chain 9)
- MATR3 (matrin 3)
- PPP1R15A (protein phosphatase 1 regulatory subunit 15A)
- LUC7L3 (LUC7 like 3 pre-mRNA splicing factor)
- PTMA (prothymosin alpha)
- PSME4 (proteasome activator subunit 4)
- SAMD5 (sterile alpha motif domain containing 5)
- VEZT (vezatin, adherens junctions transmembrane protein)
- CMIP (c-Maf inducing protein)
- SDCBP2 (syndecan binding protein 2)
- YME1L1 (YME1 like 1 ATPase)
- CTNND1 (catenin delta 1)
- XPO1 (exportin 1)
- SENP5 (SUMO specific peptidase 5)
- CTBP2 (C-terminal binding protein 2)
- FOXO3 (forkhead box O3)
- SLCO1B3 (solute carrier organic anion transporter family member 1B3)
- OSBPL3 (oxysterol binding protein like 3)
- KDM2A (lysine demethylase 2A)
- PELI1 (pellino E3 ubiquitin protein ligase 1)
- MMAB (metabolism of cobalamin associated B)
- PTBP2 (polypyrimidine tract binding protein 2)
- SMG7 (SMG7 nonsense mediated mRNA decay factor)
- ARGLU1 (arginine and glutamate rich 1)
- FBXW11 (F-box and WD repeat domain containing 11)
- CPEB3 (cytoplasmic polyadenylation element binding protein 3)
- CLIP2 (CAP-Gly domain containing linker protein 2)
- RIOK3 (RIO kinase 3)
- MACF1 (microtubule actin crosslinking factor 1)
- SGMS2 (sphingomyelin synthase 2)
- PRELID2 (PRELI domain containing 2)
- AKAP12 (A-kinase anchoring protein 12)
- SLC20A1 (solute carrier family 20 member 1)
- FGFR1 (fibroblast growth factor receptor 1)
- NUP58 (nucleoporin 58)
- PATJ (PATJ crumbs cell polarity complex component)
- IGF1R (insulin like growth factor 1 receptor)
- PAG1 (phosphoprotein membrane anchor with glycosphingolipid microdomains 1)
- ARHGAP21 (Rho GTPase activating protein 21)
- ARID2 (AT-rich interaction domain 2)
- ACSL3 (acyl-CoA synthetase long chain family member 3)
- POLK (DNA polymerase kappa)
- VGLL4 (vestigial like family member 4)
- JMY (junction mediating and regulatory protein, p53 cofactor)
- SVIL (supervillin)
- CUL3 (cullin 3)
- ADIPOR2 (adiponectin receptor 2)
- BACE2 (beta-secretase 2)
- HNRNPA1 (heterogeneous nuclear ribonucleoprotein A1)
- ADM (adrenomedullin)
- TMEM41B (transmembrane protein 41B)
- RAPGEF1 (Rap guanine nucleotide exchange factor 1)
- SSH2 (slingshot protein phosphatase 2)
- EPB41L5 (erythrocyte membrane protein band 4.1 like 5)
- CDS2 (CDP-diacylglycerol synthase 2)
- MAGI3 (membrane associated guanylate kinase, WW and PDZ domain containing 3)
- TUT7 (terminal uridylyl transferase 7)
- TENT2 (terminal nucleotidyltransferase 2)
- CYP3A5 (cytochrome P450 family 3 subfamily A member 5)
- RREB1 (ras responsive element binding protein 1)
- GOLPH3 (golgi phosphoprotein 3)
- CDC27 (cell division cycle 27)
- SQSTM1 (sequestosome 1)
- MAP4K3 (mitogen-activated protein kinase kinase kinase kinase 3)
- MYO6 (myosin VI)
- CATSPERB (catsper channel auxiliary subunit beta)
- PCDHB16 (protocadherin beta 16)
- TXNRD1 (thioredoxin reductase 1)

Decreased expression (100):
PDE4D NDRG1 GAPDH IGF2 ITGB1 KYNU NAMPT ELL2 MAST4 ERRFI1 KRT17 FNDC3B PLOD2 PHLDB2 SEMA3C STC1 TM4SF1 IFIT2 DOCK4 MCTP1 ASH1L EIF1 ZC3HAV1 MCTP2 MACC1
NAP1L1 PITPNC1 SF3B1 MBD5 DST PABPC1 TEAD1 OGA CDH13 ROBO2 RBPJ MYCBP2 RND3 GBE1 WDFY3 OSMR RIGI NR3C1 ENO1 MXD1 LPP PKM TJP1 SOS1 DDX60
SOS2 SP100 PRKCA HMBOX1 RERE UHMK1 ASPH TCF12 FLNB IGFBP3 ZMYND8 NUFIP2 TBC1D22A IFIT3 VIM RPS6 BTG1 RPL12 ETS2 NKD1 IL6ST ESYT2 CXCL8 RPL5 VPS13B
EZR CCDC88A TBC1D5 RAP1B KPNB1 SASH1 RPL28 CDKAL1 CD55 HS2ST1 ATXN1 CANX SIPA1L3 ERO1A DGKD PM20D1 UBXN4 CSNK1A1 SOD2 LDHA PARD3 PTBP3 SBF2 SPRED2 CCNI

Gene set: Lopinavir_NCI-H2122
Lopinavir perturbation in NCI-H2122 cell line (Tahoe Therapeutics)
